CB-30-KN11_10uM
Homo sapiens, Harmonizome dataset NIBR DRUG-seq U2OS MoA Box Gene Expression Profiles

Dose=10uM, Sardomozide, SAMDC inhibitor targeting AMD1 (Novartis, 9576789)

Link: https://pubchem.ncbi.nlm.nih.gov/compound/9576789
Set type: drug perturbation
Association: gene-drug perturbation associations by differential expression of gene following drug perturbation
Measurement: gene expression by RNA-seq

Increased expression (135):
- CDPF1 (cysteine rich DPF motif domain containing 1)
- FDXR (ferredoxin reductase)
- GPX1 (glutathione peroxidase 1)
- BAX (BCL2 associated X, apoptosis regulator)
- S100A2 (S100 calcium binding protein A2)
- PHPT1 (phosphohistidine phosphatase 1)
- MT2A (metallothionein 2A)
- MIMS2 (mitochondrial inner membrane structural 2)
- RPS27L (ribosomal protein S27 like)
- TIMP1 (TIMP metallopeptidase inhibitor 1)
- COX6B1 (cytochrome c oxidase subunit 6B1)
- NDUFAF8 (NADH:ubiquinone oxidoreductase complex assembly factor 8)
- S100A6 (S100 calcium binding protein A6)
- MT1E (metallothionein 1E)
- TRIP6 (thyroid hormone receptor interactor 6)
- BLVRB (biliverdin reductase B)
- FHL2 (four and a half LIM domains 2)
- NME1 (NME/NM23 nucleoside diphosphate kinase 1)
- PARD6G (par-6 family cell polarity regulator gamma)
- YBX3 (Y-box binding protein 3)
- MVP (major vault protein)
- MXD4 (MAX dimerization protein 4)
- CYFIP2 (cytoplasmic FMR1 interacting protein 2)
- SUGCT (succinyl-CoA:glutarate-CoA transferase)
- S100A10 (S100 calcium binding protein A10)
- KRT17 (keratin 17)
- SERF2 (small EDRK-rich factor 2)
- PDLIM4 (PDZ and LIM domain 4)
- SELENOM (selenoprotein M)
- LCE1C (late cornified envelope 1C)
- KRTAP2-3 (keratin associated protein 2-3)
- CMBL (carboxymethylenebutenolidase homolog)
- SERPINE1 (serpin family E member 1)
- TP53I3 (tumor protein p53 inducible protein 3)
- PHLDA3 (pleckstrin homology like domain family A member 3)
- PMEPA1 (prostate transmembrane protein, androgen induced 1)
- GDF15 (growth differentiation factor 15)
- CST3 (cystatin C)
- ELOB (elongin B)
- RHOC (ras homolog family member C)
- S100A9 (S100 calcium binding protein A9)
- EI24 (EI24 autophagy associated transmembrane protein)
- NTPCR (nucleoside-triphosphatase, cancer-related)
- SDC4 (syndecan 4)
- NDUFB9 (NADH:ubiquinone oxidoreductase subunit B9)
- FRMD6 (FERM domain containing 6)
- TNFRSF10B (TNF receptor superfamily member 10b)
- BBC3 (BCL2 binding component 3)
- COX6A1 (cytochrome c oxidase subunit 6A1)
- ID1 (inhibitor of DNA binding 1)
- CIAO2B (cytosolic iron-sulfur assembly component 2B)
- UBC (ubiquitin C)
- POLR2G (RNA polymerase II subunit G)
- GSN (gelsolin)
- CCL4 (C-C motif chemokine ligand 4)
- SCAF1 (SR-related CTD associated factor 1)
- HRNR (hornerin)
- ALOX5 (arachidonate 5-lipoxygenase)
- AEN (apoptosis enhancing nuclease)
- NDUFA3 (NADH:ubiquinone oxidoreductase subunit A3)
- BCL2L1 (BCL2 like 1)
- RPLP1 (ribosomal protein lateral stalk subunit P1)
- C19orf33 (chromosome 19 open reading frame 33)
- SERTAD1 (SERTA domain containing 1)
- PLK3 (polo like kinase 3)
- ATOX1 (antioxidant 1 copper chaperone)
- LAGE3 (L antigen family member 3)
- MZT2B (mitotic spindle organizing protein 2B)
- S100A11 (S100 calcium binding protein A11)
- VPS28 (VPS28 subunit of ESCRT-I)
- GPC1 (glypican 1)
- GSTP1 (glutathione S-transferase pi 1)
- BLOC1S1 (biogenesis of lysosomal organelles complex 1 subunit 1)
- UQCC2 (ubiquinol-cytochrome c reductase complex assembly factor 2)
- OST4 (oligosaccharyltransferase complex subunit 4, non-catalytic)
- CCND2 (cyclin D2)
- MAFF (MAF bZIP transcription factor F)
- PLXNB2 (plexin B2)
- MIEN1 (migration and invasion enhancer 1)
- LGALS7B (galectin 7B)
- ISG15 (ISG15 ubiquitin like modifier)
- MRPL52 (mitochondrial ribosomal protein L52)
- TRMT112 (tRNA methyltransferase activator subunit 11-2)
- TMEM219 (transmembrane protein 219)
- ATP5MF (ATP synthase membrane subunit f)
- NNMT (nicotinamide N-methyltransferase)
- NDUFA13 (NADH:ubiquinone oxidoreductase subunit A13)
- MRPL40 (mitochondrial ribosomal protein L40)
- RFNG (RFNG O-fucosylpeptide 3-beta-N-acetylglucosaminyltransferase)
- LAMB3 (laminin subunit beta 3)
- BTG2 (BTG anti-proliferation factor 2)
- UBB (ubiquitin B)
- EPS8L2 (EPS8 signaling adaptor L2)
- STARD10 (StAR related lipid transfer domain containing 10)
- UQCR10 (ubiquinol-cytochrome c reductase, complex III subunit X)
- PFN1 (profilin 1)
- SH3BGRL3 (SH3 domain binding glutamate rich protein like 3)
- ZNHIT1 (zinc finger HIT-type containing 1)
- LCE1E (late cornified envelope 1E)
- GLS2 (glutaminase 2)
- NINJ1 (ninjurin 1)
- DGKA (diacylglycerol kinase alpha)
- TNIP1 (TNFAIP3 interacting protein 1)
- RNF181 (ring finger protein 181)
- PCLO (piccolo presynaptic cytomatrix protein)
- IFI27L2 (interferon alpha inducible protein 27 like 2)
- ATP5IF1 (ATP synthase inhibitory factor subunit 1)
- COX14 (cytochrome c oxidase assembly factor COX14)
- CD63 (CD63 molecule)
- HLA-B (major histocompatibility complex, class I, B)
- INPP5D (inositol polyphosphate-5-phosphatase D)
- MRPL41 (mitochondrial ribosomal protein L41)
- GRHL3 (grainyhead like transcription factor 3)
- DDB2 (damage specific DNA binding protein 2)
- ITPA (inosine triphosphatase)
- TXNRD2 (thioredoxin reductase 2)
- RPS2 (ribosomal protein S2)
- NDUFA11 (NADH:ubiquinone oxidoreductase subunit A11)
- SEC14L2 (SEC14 like lipid binding 2)
- CCN2 (cellular communication network factor 2)
- PCNP (PEST proteolytic signal containing nuclear protein)
- LY6E (lymphocyte antigen 6 family member E)
- HSPB1 (heat shock protein family B (small) member 1)
- GADD45GIP1 (GADD45G interacting protein 1)
- DPYSL4 (dihydropyrimidinase like 4)
- NDUFB2 (NADH:ubiquinone oxidoreductase subunit B2)
- TMEM258 (transmembrane protein 258)
- NECTIN4 (nectin cell adhesion molecule 4)
- PNKD (PNKD metallo-beta-lactamase domain containing)
- TMEM134 (transmembrane protein 134)
- TM7SF3 (transmembrane 7 superfamily member 3)
- HSD17B10 (hydroxysteroid 17-beta dehydrogenase 10)
- TSLIG3C (tRNA splicing ligase complex subunit 3C)
- TUSC2 (tumor suppressor 2, mitochondrial calcium regulator)
- NME1-NME2 (NME1-NME2 readthrough)

Decreased expression (149):
- DHRS2 (dehydrogenase/reductase 2)
- RRM2 (ribonucleotide reductase regulatory subunit M2)
- RPL10A (ribosomal protein L10a)
- TUBB (tubulin beta class I)
- RPL13A (ribosomal protein L13a)
- RPL3 (ribosomal protein L3)
- RPS9 (ribosomal protein S9)
- BIRC5 (baculoviral IAP repeat containing 5)
- HSPA1A (heat shock protein family A (Hsp70) member 1A)
- IMPA2 (inositol monophosphatase 2)
- MCM3 (minichromosome maintenance complex component 3)
- RPL5 (ribosomal protein L5)
- TK1 (thymidine kinase 1)
- PCLAF (PCNA clamp associated factor)
- RPL18 (ribosomal protein L18)
- CENPM (centromere protein M)
- CDT1 (chromatin licensing and DNA replication factor 1)
- GINS2 (GINS complex subunit 2)
- RPS3 (ribosomal protein S3)
- NCAPH2 (non-SMC condensin II complex subunit H2)
- RPS18 (ribosomal protein S18)
- PHGDH (phosphoglycerate dehydrogenase)
- SCD (stearoyl-CoA desaturase)
- SLC6A9 (solute carrier family 6 member 9)
- EIF4EBP1 (eukaryotic translation initiation factor 4E binding protein 1)
- RPS4X (ribosomal protein S4 X-linked)
- RPL32 (ribosomal protein L32)
- MXD3 (MAX dimerization protein 3)
- MCM5 (minichromosome maintenance complex component 5)
- NOP53 (NOP53 ribosome biogenesis factor)
- POLA2 (DNA polymerase alpha 2, accessory subunit)
- TACC3 (transforming acidic coiled-coil containing protein 3)
- MKI67 (marker of proliferation Ki-67)
- RPL22L1 (ribosomal protein L22 like 1)
- EEF1D (eukaryotic translation elongation factor 1 delta)
- TPT1 (tumor protein, translationally-controlled 1)
- OAZ1 (ornithine decarboxylase antizyme 1)
- MYBL2 (MYB proto-oncogene like 2)
- DNAJC9 (DnaJ heat shock protein family (Hsp40) member C9)
- RPS7 (ribosomal protein S7)
- NONO (non-POU domain containing octamer binding)
- RNF26 (ring finger protein 26)
- HSPA8 (heat shock protein family A (Hsp70) member 8)
- RPL34 (ribosomal protein L34)
- RPS8 (ribosomal protein S8)
- HNRNPA1 (heterogeneous nuclear ribonucleoprotein A1)
- PLCXD1 (phosphatidylinositol specific phospholipase C X domain containing 1)
- SLC1A5 (solute carrier family 1 member 5)
- TPX2 (TPX2 microtubule nucleation factor)
- CDKN2C (cyclin dependent kinase inhibitor 2C)
- MELK (maternal embryonic leucine zipper kinase)
- FEN1 (flap structure-specific endonuclease 1)
- BUB1B (BUB1 mitotic checkpoint serine/threonine kinase B)
- SLC25A6 (solute carrier family 25 member 6)
- PIF1 (PIF1 5'-to-3' DNA helicase)
- CLSPN (claspin)
- UBE2C (ubiquitin conjugating enzyme E2 C)
- SRSF2 (serine and arginine rich splicing factor 2)
- SNX5 (sorting nexin 5)
- CDCA3 (cell division cycle associated 3)
- RBM3 (RNA binding motif protein 3)
- MCM7 (minichromosome maintenance complex component 7)
- TUBB4B (tubulin beta 4B class IVb)
- EIF3F (eukaryotic translation initiation factor 3 subunit F)
- ASF1B (anti-silencing function 1B histone chaperone)
- MCM6 (minichromosome maintenance complex component 6)
- CDC25B (cell division cycle 25B)
- CDCA5 (cell division cycle associated 5)
- ESCO2 (establishment of sister chromatid cohesion N-acetyltransferase 2)
- RPL23 (ribosomal protein L23)
- TOP2A (DNA topoisomerase II alpha)
- MCM4 (minichromosome maintenance complex component 4)
- MTHFD2 (methylenetetrahydrofolate dehydrogenase (NADP+ dependent) 2, methenyltetrahydrofolate cyclohydrolase)
- RPL4 (ribosomal protein L4)
- DNAJC5 (DnaJ heat shock protein family (Hsp40) member C5)
- HACD3 (3-hydroxyacyl-CoA dehydratase 3)
- ANP32B (acidic nuclear phosphoprotein 32 family member B)
- FASN (fatty acid synthase)
- EIF3L (eukaryotic translation initiation factor 3 subunit L)
- PKMYT1 (protein kinase, membrane associated tyrosine/threonine 1)
- NAP1L1 (nucleosome assembly protein 1 like 1)
- DHCR7 (7-dehydrocholesterol reductase)
- THOC6 (THO complex subunit 6)
- SLC29A1 (solute carrier family 29 member 1 (Augustine blood group))
- CCNB2 (cyclin B2)
- ACTG1 (actin gamma 1)
- CIRBP (cold inducible RNA binding protein)
- RPS5 (ribosomal protein S5)
- RPL7A (ribosomal protein L7a)
- PTMA (prothymosin alpha)
- SOX18 (SRY-box transcription factor 18)
- RPL15 (ribosomal protein L15)
- KIF22 (kinesin family member 22)
- SCARA3 (scavenger receptor class A member 3)
- PRMT2IP (PRMT2 interacting protein)
- SUV39H1 (SUV39H1 histone lysine methyltransferase)
- MRPS34 (mitochondrial ribosomal protein S34)
- CENPF (centromere protein F)
- CALR (calreticulin)
- CENPA (centromere protein A)
- PPM1G (protein phosphatase, Mg2+/Mn2+ dependent 1G)
- NUP62 (nucleoporin 62)
- TROAP (trophinin associated protein)
- RPS29 (ribosomal protein S29)
- TMPO (thymopoietin)
- AURKA (aurora kinase A)
- KIF2C (kinesin family member 2C)
- PARP2 (poly(ADP-ribose) polymerase 2)
- MEPCE (methylphosphate capping enzyme)
- CDCA8 (cell division cycle associated 8)
- ZMPSTE24 (zinc metallopeptidase STE24)
- RTN4R (reticulon 4 receptor)
- RPL28 (ribosomal protein L28)
- RPL30 (ribosomal protein L30)
- KIFC1 (kinesin family member C1)
- DNAJB1 (DnaJ heat shock protein family (Hsp40) member B1)
- ATF4 (activating transcription factor 4)
- FADS2 (fatty acid desaturase 2)
- XBP1 (X-box binding protein 1)
- IDH1 (isocitrate dehydrogenase (NADP(+)) 1)
- TUBA3C (tubulin alpha 3c)
- XRCC6 (X-ray repair cross complementing 6)
- MARCKSL1 (MARCKS like 1)
- SERPINH1 (serpin family H member 1)
- RPS16 (ribosomal protein S16)
- RPL23A (ribosomal protein L23a)
- EIF4B (eukaryotic translation initiation factor 4B)
- HSPD1 (heat shock protein family D (Hsp60) member 1)
- SHMT2 (serine hydroxymethyltransferase 2)
- TMEM37 (transmembrane protein 37)
- KCNJ3 (potassium inwardly rectifying channel subfamily J member 3)
- TFDP1 (transcription factor Dp-1)
- RPS11 (ribosomal protein S11)
- CBX1 (chromobox 1)
- USP5 (ubiquitin specific peptidase 5)
- RAD21 (RAD21 cohesin complex component)
- BCL2L12 (BCL2 like 12)
- RPL18A (ribosomal protein L18a)
- FAM111A (FAM111 trypsin like peptidase A)
- HIRIP3 (HIRA interacting protein 3)
- GLO1 (glyoxalase I)
- HNRNPAB (heterogeneous nuclear ribonucleoprotein A/B)
- PAQR4 (progestin and adipoQ receptor family member 4)
- RPS23 (ribosomal protein S23)
- DNMT1 (DNA methyltransferase 1)
- SAYSD1 (SAYSVFN motif domain containing 1)
- ENO1 (enolase 1)
- TRIM28 (tripartite motif containing 28)
- KLHDC4 (kelch domain containing 4)
